glycocholic acid-5316
Homo sapiens, Harmonizome dataset CMAP Signatures of Differentially Expressed Genes for Small Molecules

Set type: small molecule perturbation
Association: gene-small molecule associations by differential expression of gene following small molecule perturbation
Measurement: gene expression by microarray

Increased expression (99):
- AIF1 (allograft inflammatory factor 1)
- ASPHD1 (aspartate beta-hydroxylase domain containing 1)
- ATRN (attractin)
- AVL9 (AVL9 cell migration associated)
- BBS9 (Bardet-Biedl syndrome 9)
- BCL9 (BCL9 transcription coactivator)
- BMP4 (bone morphogenetic protein 4)
- BTD (biotinidase)
- C10orf95 (chromosome 10 open reading frame 95)
- CAMK1 (calcium/calmodulin dependent protein kinase I)
- CDC14A (cell division cycle 14A)
- CEBPA (CCAAT enhancer binding protein alpha)
- CFLAR (CASP8 and FADD like apoptosis regulator)
- CHKA (choline kinase alpha)
- CHST11 (carbohydrate sulfotransferase 11)
- CLCN7 (Cl-/H+ antiporter 7)
- CLUHP3 (CLUH pseudogene 3)
- COA1 (cytochrome c oxidase assembly factor 1)
- CYP2D6 (cytochrome P450 family 2 subfamily D member 6 (gene/pseudogene))
- DACH1 (dachshund family transcription factor 1)
- DCAF15 (DDB1 and CUL4 associated factor 15)
- DNAJB12 (DnaJ heat shock protein family (Hsp40) member B12)
- DNMT3A (DNA methyltransferase 3 alpha)
- DOCK4 (dedicator of cytokinesis 4)
- DTX2P1-UPK3BP1-PMS2P11 (DTX2P1-UPK3BP1-PMS2P11 readthrough, transcribed pseudogene)
- EHHADH (enoyl-CoA hydratase and 3-hydroxyacyl CoA dehydrogenase)
- F2R (coagulation factor II thrombin receptor)
- F3 (coagulation factor III, tissue factor)
- FBLN1 (fibulin 1)
- FCHO1 (FCH and mu domain containing endocytic adaptor 1)
- FGF23 (fibroblast growth factor 23)
- FRS2 (fibroblast growth factor receptor substrate 2)
- GABRB2 (gamma-aminobutyric acid type A receptor subunit beta2)
- GNA11 (G protein subunit alpha 11)
- GPATCH3 (G-patch domain containing 3)
- GTPBP2 (GTP binding protein 2)
- IDH2 (isocitrate dehydrogenase (NADP(+)) 2)
- IFI35 (interferon induced protein 35)
- IFI6 (interferon alpha inducible protein 6)
- IFIT1 (interferon induced protein with tetratricopeptide repeats 1)
- IFITM1 (interferon induced transmembrane protein 1)
- IFNAR2 (interferon alpha and beta receptor subunit 2)
- ISG15 (ISG15 ubiquitin like modifier)
- KCNG1 (potassium voltage-gated channel modifier subfamily G member 1)
- LSM4 (LSM4 homolog, U6 small nuclear RNA and mRNA degradation associated)
- MAPK7 (mitogen-activated protein kinase 7)
- MARK4 (microtubule affinity regulating kinase 4)
- MBD3 (methyl-CpG binding domain protein 3)
- MDM2 (MDM2 proto-oncogene)
- MXD3 (MAX dimerization protein 3)
- NAB2 (NGFI-A binding protein 2)
- NXT2 (nuclear transport factor 2 like export factor 2)
- OAS3 (2'-5'-oligoadenylate synthetase 3)
- PACS1 (phosphofurin acidic cluster sorting protein 1)
- PBX2 (PBX homeobox 2)
- PC (pyruvate carboxylase)
- PDE4DIP (phosphodiesterase 4D interacting protein)
- PIAS4 (protein inhibitor of activated STAT 4)
- PIGC (phosphatidylinositol glycan anchor biosynthesis class C)
- PIP4K2B (phosphatidylinositol-5-phosphate 4-kinase type 2 beta)
- PLEKHO1 (pleckstrin homology domain containing O1)
- PLK4 (polo like kinase 4)
- POGZ (pogo transposable element derived with ZNF domain)
- PPIP5K1 (diphosphoinositol pentakisphosphate kinase 1)
- PRKAG2 (protein kinase AMP-activated non-catalytic subunit gamma 2)
- PTCH1 (patched 1)
- RAD51B (RAD51 paralog B)
- RNF41 (ring finger protein 41)
- RRP12 (ribosomal RNA processing 12 homolog)
- S100A4 (S100 calcium binding protein A4)
- S100A8 (S100 calcium binding protein A8)
- SCAND2P (SCAN domain containing 2 pseudogene)
- SEC22A (SEC22 homolog A, vesicle trafficking protein)
- SEMA3B (semaphorin 3B)
- SH2D4A (SH2 domain containing 4A)
- SH3BP2 (SH3 domain binding protein 2)
- SLC15A2 (solute carrier family 15 member 2)
- SLC23A2 (solute carrier family 23 member 2)
- SLC48A1 (solute carrier family 48 member 1)
- SUGP1 (SURP and G-patch domain containing 1)
- SULT4A1 (sulfotransferase family 4A member 1)
- TAOK1 (TAO kinase 1)
- TCP11L1 (t-complex 11 like 1)
- TFAP2C (transcription factor AP-2 gamma)
- TINF2 (TERF1 interacting nuclear factor 2)
- TRIM21 (tripartite motif containing 21)
- TRIM25 (tripartite motif containing 25)
- TSPAN1 (tetraspanin 1)
- TTC9 (tetratricopeptide repeat domain 9)
- UNC45A (unc-45 myosin chaperone A)
- UPK3B (uroplakin 3B)
- VAV2 (vav guanine nucleotide exchange factor 2)
- VIPR2 (vasoactive intestinal peptide receptor 2)
- WWOX (WW domain containing oxidoreductase)
- ZCCHC24 (zinc finger CCHC-type containing 24)
- ZNF43 (zinc finger protein 43)
- ZNF551 (zinc finger protein 551)
- ZNF606 (zinc finger protein 606)
- ZNF79 (zinc finger protein 79)

Decreased expression (99):
- AGPAT3 (1-acylglycerol-3-phosphate O-acyltransferase 3)
- AP1B1 (adaptor related protein complex 1 subunit beta 1)
- AP1S1 (adaptor related protein complex 1 subunit sigma 1)
- AP3M2 (adaptor related protein complex 3 subunit mu 2)
- AP4M1 (adaptor related protein complex 4 subunit mu 1)
- ARHGEF10L (Rho guanine nucleotide exchange factor 10 like)
- BAX (BCL2 associated X, apoptosis regulator)
- BBC3 (BCL2 binding component 3)
- BTF3P12 (basic transcription factor 3 pseudogene 12)
- CAMTA2 (calmodulin binding transcription activator 2)
- CCZ1B (CCZ1B vacuolar protein trafficking and biogenesis associated)
- CDK3 (cyclin dependent kinase 3)
- CEP72 (centrosomal protein 72)
- CHST10 (carbohydrate sulfotransferase 10)
- CLCN2 (chloride voltage-gated channel 2)
- CRYBG3 (crystallin beta-gamma domain containing 3)
- CTNNBIP1 (catenin beta interacting protein 1)
- DDIT3 (DNA damage inducible transcript 3)
- DDX6 (DEAD-box helicase 6)
- DNAJB2 (DnaJ heat shock protein family (Hsp40) member B2)
- DUSP5 (dual specificity phosphatase 5)
- EAF2 (ELL associated factor 2)
- ELOVL4 (ELOVL fatty acid elongase 4)
- EPPK1 (epiplakin 1)
- EYA2 (EYA transcriptional coactivator and phosphatase 2)
- FBRS (fibrosin)
- FGD6 (FYVE, RhoGEF and PH domain containing 6)
- GLS2 (glutaminase 2)
- GPRASP3 (G protein-coupled receptor associated sorting protein family member 3)
- GSTM1 (glutathione S-transferase mu 1)
- H2AC14 (H2A clustered histone 14)
- HIRA (histone cell cycle regulator)
- HMGB3P1 (high mobility group box 3 pseudogene 1)
- HSPA2 (heat shock protein family A (Hsp70) member 2)
- HTRA1 (HtrA serine peptidase 1)
- IFT56 (intraflagellar transport 56)
- KIAA0513 (KIAA0513)
- KIF13B (kinesin family member 13B)
- KIF1B (kinesin family member 1B)
- KIFC1 (kinesin family member C1)
- KLF11 (KLF transcription factor 11)
- KLHL27 (kelch like family member 27)
- LMNB1 (lamin B1)
- LOC390998
- LOC642236
- LRIG2 (leucine rich repeats and immunoglobulin like domains 2)
- LRP3 (LDL receptor related protein 3)
- MAFB (MAF bZIP transcription factor B)
- MAP3K14 (mitogen-activated protein kinase kinase kinase 14)
- MEIS2 (Meis homeobox 2)
- METTL2B (methyltransferase 2B, tRNA N3-cytidine)
- MINDY1 (MINDY lysine 48 deubiquitinase 1)
- MKNK2 (MAPK interacting serine/threonine kinase 2)
- MXRA7 (matrix remodeling associated 7)
- MYO19 (myosin XIX)
- NABP2 (nucleic acid binding protein 2)
- NBEAL2 (neurobeachin like 2)
- PDSS2 (decaprenyl diphosphate synthase subunit 2)
- PELI1 (pellino E3 ubiquitin protein ligase 1)
- PEX26 (peroxisomal biogenesis factor 26)
- PGP (phosphoglycolate phosphatase)
- PHKA1 (phosphorylase kinase regulatory subunit alpha 1)
- PIGL (phosphatidylinositol glycan anchor biosynthesis class L)
- PLCXD1 (phosphatidylinositol specific phospholipase C X domain containing 1)
- PPT2 (palmitoyl-protein thioesterase 2)
- PRICKLE3 (prickle planar cell polarity protein 3)
- PRSS22 (serine protease 22)
- PTK6 (protein tyrosine kinase 6)
- PTOV1 (PTOV1 extended AT-hook containing adaptor protein)
- RASSF1 (Ras association domain family member 1)
- RIN2 (Ras and Rab interactor 2)
- RSAD1 (radical S-adenosyl methionine domain containing 1)
- SAV1 (salvador family WW domain containing protein 1)
- SCMH1 (Scm polycomb group protein homolog 1)
- SEMA4D (semaphorin 4D)
- SIRAL2 (SIR2 antiphage like 2)
- SLC25A40 (solute carrier family 25 member 40)
- SLC29A3 (solute carrier family 29 member 3)
- SLC2A8 (solute carrier family 2 member 8)
- SLC39A7 (solute carrier family 39 member 7)
- SMA4
- SNIP1 (Smad nuclear interacting protein 1)
- SPINK4 (serine peptidase inhibitor Kazal type 4)
- SQOR (sulfide quinone oxidoreductase)
- SUSD6 (sushi domain containing 6)
- TAF5L (TATA-box binding protein associated factor 5 like)
- TCIRG1 (T cell immune regulator 1, ATPase H+ transporting V0 subunit a3)
- TGFBI (transforming growth factor beta induced)
- TNFSF13 (TNF superfamily member 13)
- TRPC4AP (transient receptor potential cation channel subfamily C member 4 associated protein)
- TSKU (tsukushi, small leucine rich proteoglycan)
- UBQLN4 (ubiquilin 4)
- VWA1 (von Willebrand factor A domain containing 1)
- ZC3H12A (zinc finger CCCH-type containing 12A)
- ZNF282 (zinc finger protein 282)
- ZNF668 (zinc finger protein 668)
- ZNF7 (zinc finger protein 7)
- ZNF768 (zinc finger protein 768)
- ZNF816 (zinc finger protein 816)
